Set: AF-33-AM86_0.01uM
Species: Homo sapiens
Database: Harmonizome dataset NIBR DRUG-seq U2OS MoA Box Gene Expression Profiles
Description: Dose=0.01uM, Diltiazem, L-Type Calcium Channel Blockers targeting CACNA1C, CACNA1S (Novartis, 39186)
Link: https://pubchem.ncbi.nlm.nih.gov/compound/39186
Set type: drug perturbation
Association: gene-drug perturbation associations by differential expression of gene following drug perturbation
Measurement: gene expression by RNA-seq

Increased expression (92):
- UBA52 (ubiquitin A-52 residue ribosomal protein fusion product 1)
- LDHB (lactate dehydrogenase B)
- APRT (adenine phosphoribosyltransferase)
- RPS27 (ribosomal protein S27)
- FAU (FAU ubiquitin like and ribosomal protein S30 fusion)
- DDTL (D-dopachrome tautomerase like)
- UQCR10 (ubiquinol-cytochrome c reductase, complex III subunit X)
- UBC (ubiquitin C)
- RPL28 (ribosomal protein L28)
- TMSB10 (thymosin beta 10)
- SSR4 (signal sequence receptor subunit 4)
- CRYAB (crystallin alpha B)
- RPL8 (ribosomal protein L8)
- RNF181 (ring finger protein 181)
- RPS18 (ribosomal protein S18)
- RPS16 (ribosomal protein S16)
- RPL36 (ribosomal protein L36)
- LGALS1 (galectin 1)
- ELOB (elongin B)
- C19orf33 (chromosome 19 open reading frame 33)
- CHCHD2 (coiled-coil-helix-coiled-coil-helix domain containing 2)
- MYL12B (myosin light chain 12B)
- RPL35 (ribosomal protein L35)
- PSMB3 (proteasome 20S subunit beta 3)
- COX5B (cytochrome c oxidase subunit 5B)
- RPL19 (ribosomal protein L19)
- NDUFB11 (NADH:ubiquinone oxidoreductase subunit B11)
- GSTP1 (glutathione S-transferase pi 1)
- S100A9 (S100 calcium binding protein A9)
- NDUFB6 (NADH:ubiquinone oxidoreductase subunit B6)
- RPL18A (ribosomal protein L18a)
- POLR2G (RNA polymerase II subunit G)
- UQCRQ (ubiquinol-cytochrome c reductase complex III subunit VII)
- RPS5 (ribosomal protein S5)
- RPS19 (ribosomal protein S19)
- PSMB6 (proteasome 20S subunit beta 6)
- ANXA2 (annexin A2)
- NDUFA11 (NADH:ubiquinone oxidoreductase subunit A11)
- ATP6V0B (ATPase H+ transporting V0 subunit b)
- UFD1 (ubiquitin recognition factor in ER associated degradation 1)
- RBX1 (ring-box 1)
- GGT1 (gamma-glutamyltransferase 1)
- RPS17 (ribosomal protein S17)
- NDUFB9 (NADH:ubiquinone oxidoreductase subunit B9)
- IFI27L2 (interferon alpha inducible protein 27 like 2)
- ATP5F1A (ATP synthase F1 subunit alpha)
- RPS9 (ribosomal protein S9)
- NDUFA6 (NADH:ubiquinone oxidoreductase subunit A6)
- ROMO1 (reactive oxygen species modulator 1)
- KRT18 (keratin 18)
- POLR2L (RNA polymerase II, I and III subunit L)
- RPL27A (ribosomal protein L27a)
- CDC20 (cell division cycle 20)
- PHPT1 (phosphohistidine phosphatase 1)
- PAFAH1B3 (platelet activating factor acetylhydrolase 1b catalytic subunit 3)
- RPS3 (ribosomal protein S3)
- TMEM258 (transmembrane protein 258)
- RPL13A (ribosomal protein L13a)
- RPS11 (ribosomal protein S11)
- RPL37A (ribosomal protein L37a)
- ETFB (electron transfer flavoprotein subunit beta)
- FAHD2B (fumarylacetoacetate hydrolase domain containing 2B)
- ATP5MF (ATP synthase membrane subunit f)
- UQCR11 (ubiquinol-cytochrome c reductase, complex III subunit XI)
- SNRPD2 (small nuclear ribonucleoprotein D2 polypeptide)
- BLVRB (biliverdin reductase B)
- LAMTOR4 (late endosomal/lysosomal adaptor, MAPK and MTOR activator 4)
- PSMB7 (proteasome 20S subunit beta 7)
- ATP5PO (ATP synthase peripheral stalk subunit OSCP)
- RPL30 (ribosomal protein L30)
- PSMB4 (proteasome 20S subunit beta 4)
- COX4I1 (cytochrome c oxidase subunit 4I1)
- NAA38 (N-alpha-acetyltransferase 38, NatC auxiliary subunit)
- TIMM10 (translocase of inner mitochondrial membrane 10)
- RPLP2 (ribosomal protein lateral stalk subunit P2)
- HSD17B10 (hydroxysteroid 17-beta dehydrogenase 10)
- MRPL52 (mitochondrial ribosomal protein L52)
- UBL5 (ubiquitin like 5)
- PFDN5 (prefoldin subunit 5)
- PTTG1 (PTTG1 regulator of sister chromatid separation, securin)
- SCO2 (synthesis of cytochrome C oxidase 2)
- NDUFS8 (NADH:ubiquinone oxidoreductase core subunit S8)
- TUBA1A (tubulin alpha 1a)
- EEF1D (eukaryotic translation elongation factor 1 delta)
- RPL37 (ribosomal protein L37)
- POLR2F (RNA polymerase II, I and III subunit F)
- RPL10A (ribosomal protein L10a)
- PSMB1 (proteasome 20S subunit beta 1)
- GSTO1 (glutathione S-transferase omega 1)
- MRPS21 (mitochondrial ribosomal protein S21)
- RPS27A (ribosomal protein S27a)
- UXT (ubiquitously expressed prefoldin like chaperone)

Decreased expression (14):
RNASEH2A, NFKBIA, KIF2C, TMED9, GABBR1, ZNF740, RBPJ, HLA-C, EEF2, CCNJL, SLBP, DDB1, PPME1, PPP2R1A
